Organism: Homo sapiens
Source: Harmonizome dataset LINCS L1000 CMAP CRISPR Knockout Consensus Signatures
Set type: gene perturbation
Association: gene-gene associations by differential expression of gene A following perturbation of gene B
Measurement: gene expression by L1000 assay

Increased expression (249):
CASP10, POLG2, SYNGR3, LGALS13, IFITM1, MDFIC, SUB1, SIRT3, CSGALNACT1, DLK1, COQ8A, LAPTM4B, SELL, SNX10, CD200, BEX1, TNFSF10, HERC5, PI3, DUOX2, IMPA2, PDZK1IP1, SHCBP1, LMO2, ARID4A,
ITM2A, PROM1, PBX1, FGFR1, SST, CCND2, TADA2A, PTP4A3, IRF4, KCTD14, FGFR3, GNAS, IFITM2, DIRAS3, CCK, HYOU1, SFRP1, RPS4Y1, AURKB, COQ2, MPP1, EIF1AY, NTS, ACTB, FTO,
PAK1, HMMR, PIP5K1B, ASCL1, TM4SF1, IL13RA2, ATP10B, TPX2, ASH2L, NONO, S100A7, OLFM1, TNS1, REG1A, PRKCA, FABP7, XPO7, CFI, HAUS4, BUB1, AK4, FOXG1, NSG1, KRT1, ASF1B,
DLGAP5, SALL2, L1TD1, TAF9B, MCM6, PRKCB, PLPBP, SEMA4C, KCNJ16, ACAT2, MT1H, DNMT3A, DAPK1, CDCA4, CPVL, REG3A, CARMIL1, KLK12, SCD, MT2A, GSTA4, GYG2, EPAS1, CX3CL1, ZMYM3,
PLK1, IGFBP2, GIMAP4, SNX11, C1QL1, SV2A, LDB2, MAL, GLDC, EXTL2, DHCR7, PSIP1, SPC25, SNCA, LMNB1, NES, CEP55, NLGN4X, NELL2, MAGEA3, SLC2A4RG, SUMO3, CIB2, RNF144A, PRIM1,
MYBL2, PIP4K2B, GSDMD, TCFL5, CORO1A, HLTF, ALG8, HMGB1, DPYSL3, NCKIPSD, GPI, LIG1, ADCY3, POLE2, GALNT6, RAB11FIP1, KIF18B, CA11, ERLIN2, ACE2, H1-10, NAP1L3, VPS72, NUDT21, NUSAP1,
CHKB, NPTX2, GAP43, S100A8, RNF130, TRIM28, BST2, PFAS, ARMCX2, SLC46A3, EFNB3, UBR7, CTNNAL1, MT1HL1, ALDH1A2, SKIC8, SLC38A10, B3GNT1, UGP2, ID2, IFIT2, NRN1, CD53, MERTK, RAB33A,
PFKL, OLFML3, SET, VKORC1, ALDH7A1, GCA, ENTPD1, GRP, QKI, EBI3, RPN2, TYRP1, DOK5, RHOA, TMOD1, PNMA8A, MPHOSPH9, NCAPD2, LMO3, PDZD2, AFF1, TPK1, COL6A1, PLBD1, CCNA2,
CHEK1, HILPDA, DHRS11, CD99, LY75, NME4, COL18A1, SUV39H1, SF3A2, BNC2, SLC25A15, ZNF217, NDN, IFITM3, NID1, POLA1, AMPH, PRDX4, ADA, CIT, DIDO1, SMCO4, CALR, TRIM21, FLOT2,
FCGRT, FOLR1, GALNT10, PLSCR1, GATM, CAPNS1, ENPP2, NCAPG2, B4GALT6, GLUL, AQP1, MAGED1, GALC, TYMS, MRTFB, HACD1, CLNS1A, NPTX1, CDC42BPB, NANOG, SPAG5, LTA4H, MYCN, OIP5

Decreased expression (249):
MAP7, PERP, LTF, S100P, SLC38A1, SCGB1D2, NVL, AKR1C2, SCGB2A1, SCGB2A2, AKR1C1, RGCC, CD52, MIR22HG, HSPA1A, DSP, SFRP4, ADIRF, AZGP1, SERPINB5, FTH1, SNAI2, GADD45A, GPNMB, CXCL8,
USP7, ADH1B, KRT23, CSTA, HMGCS2, BRD2, PPP3CA, STK10, EPCAM, ARHGEF12, DCN, CRISP3, LUM, APOD, ROBO1, LYN, TOX3, NEAT1, CCL20, IFRD1, FXYD3, DKK1, TIMP3, PEG10, IPO13,
CYP4B1, OSR2, CCN3, PHLDA2, PAX5, CLDN8, PRG2, RND3, TPD52L1, CEMIP, INHBA, BTG1, GREM1, CNTN1, DUSP1, PIK3CA, CEL, CCN2, SCUBE2, IFI27, CCL19, CYB5A, MYO6, CTBP2, THBS1,
CYP1B1, IL7R, EHF, ABCG1, MLPH, KRT7, PLA2G4C, PRKACB, EMP1, MME, ASPN, SLC35D1, KLF5, RRAGC, TGFBR3, MKNK2, TACSTD2, TSPAN1, SRPX, INPP4B, ALOX5, MSMB, ADM, VPREB3, AK1,
ITGBL1, SUPV3L1, TBC1D8, DEGS1, ZNF160, IER5, DDIT3, KRT14, SWAP70, FADS3, FABP4, SYNE1, ZNF721, PPP1R15A, IRS2, USP3, TGFBI, ALDH1A3, OFD1, NOTCH2NLA, GABRP, SLC7A11, AMIGO2, VEGFA, CAST,
PIEZO2, AQP3, G0S2, LPAR1, C3orf52, CAMK2N1, SGK1, KMT5B, TOB1, ZCCHC2, IL1R1, USP47, FBXW12, ACSL1, SLC14A1, ESRP2, TCN1, ZNF91, KLF9, FHOD3, ZNF395, KLF6, CDH1, ABCD3, IL1B,
ZFP36L1, TPSAB1, HIRA, SCD5, ANKRD10, CD9, OAZ3, IRF6, BASP1, LRRC1, EIF6, AKR1C3, MAF, MID1, F5, RABGAP1, LPXN, NEBL, BIK, TCL1A, MBD2, SEC62, PIK3IP1, C3, JMJD1C,
DUSP4, BBX, RGS13, CHIC2, BANP, CKS2, HSD17B2, CLDN7, KLRK1, YRDC, ARHGAP29, KRT19, GPER1, TBC1D9, DYRK2, CEP350, AGR2, TACC2, KRAS, CARS2, RALA, CELSR1, PTPRM, RYBP, ATP8B1,
CUL3, AKAP9, MBL2, CTSD, KIF5B, MMP1, COL6A3, PYCARD, DDAH1, ZDHHC6, EXPH5, KRT15, IL20RA, MMP9, H2BC5, AEBP1, RC3H2, ZIC1, ARHGEF2, PDE4DIP, UGDH, SERPINA5, ARNT2, DCLK1, SPP1,
CPM, MFAP5, ZNF611, CA12, SLC39A8, CST1, SAR1A, DDX21, LIMCH1, TRIM29, SLC26A2, NUPR1, DDX39A, ABLIM3, BRD4, NFATC3, TP63, DUSP6, PFDN2, SERPINB2, MARCHF3, MAP1LC3B, BAD, CLDN4

Set: SEC23IP
SEC23 interacting protein. This gene encodes a member of the phosphatidic acid preferring-phospholipase A1 family. The encoded protein is localized to endoplasmic reticulum exit sites and plays a critical role in ER-Golgi transport as part of the multimeric coat protein II complex. An orthologous gene in frogs is required for normal neural crest cell development, suggesting that this gene may play a role in Waardenburg syndrome neural crest defects. Alternatively spliced transcript variants have been observed for this gene. [provided by RefSeq, Feb 2011] (NCBI Entrez Gene Database, 11196)
Link: https://ncbi.nlm.nih.gov/gene/11196
